Organism: Homo sapiens
Source: Enrichr library Table Mining of CRISPR Studies
Set type: hits from tables of published CRISPR screens

Genes (86):
ACTL8 ADAM2 ADAM29 AKAP3 AKAP4 ANKRD30BP2 ARMC3 BLTP2 BRDT CABYR CAGE1 CALR3 CCDC110 CCDC33 CEP290 COX6B2 CPXCR1 CRISP2 CT1 CT19 CT2 CT55 CT58 CT62 CT66
CT69 CT70 CT72 CT75 CT79 CT83 CT90 DCAF12 DDX43 DDX53 DKKL1 DPPA2 EPPIN FATE1 FMR1NB FTHL17 HORMAD1 HSPB9 IGF2BP3 IHO1 KDM5B KNL1 LDHC LEMD1 LINC01192
LINC01193 LINC01194 LIPI LUZP4 LY6K MAGEC1 MAGEC2 MORC1 NXF2 OIP5 PASD1 PBK PIWIL2 PLAC1 PRSS50 PRSS54 RBM46 ROPN1 SEMG1 SLCO6A1 SPA17 SPACA3 SPAG9 SPMAP2 SPO11
SYCE1 SYCP1 TAF7L TEX15 TFDP3 TPTE TSPY1 TTK TULP2 VENTXP1 ZNF165

Gene set: Supplemental, PMC5852275 (Tablesupplemental)
Study: PMC5852275
